ATP6V0C
Homo sapiens, CM4AI KOLF21J CRISPRi Gene Perturbation Atlas, Harmonizome

Up-regulated genes (256):
A3GALT2 ABCG8 ACTA1 ADAM18 ADCY4 ADH4 ADPRH AJM1 AKR1B10 ANGPTL3 APMAP APOBEC1 APOBEC4 APOL6 ARID2 ARID3A ARL4A ASIC3 ATP6V1G2 AXDND1 B3GALT2 B4GALNT1 BAIAP2 BEST2 BHLHE41
C17orf107 C19orf38 C1R C22orf42 CA4 CABCOCO1 CACNA1S CACNG2 CAMK1G CAPN11 CAPNS2 CCDC17 CCDC27 CCDC77 CCL25 CD109 CD19 CDH5 CDH7 CEBPA CEP295NL CFAP61 CFAP65 CHRD CHTF8
CIAO2B CLEC4D COL17A1 CPSF4L CPZ CRX CTXND1 CXCL13 CYP2C8 DBT DDX17 DDX4 DEFB109B DGAT2L6 DHRS1 DHRS13 DIO1 DYNAP EFCAB3 EMC2 EPCIP ERBB4 ESS2 ETNPPL EXOC1L
FAM131C FAM221A FAM222B FBXL18 FERMT3 FEZ1 FGF8 FGFBP3 FLACC1 FNDC5 FOXL1 FRMD7 FRMPD1 FUT3 FXYD3 FXYD6 GARIN1A GCNT3 GEN1 GJB1 GLOD5 GNB5 GOLGA8N GPR146 GPR162
GPR52 GRP GSG1 GSTT2B H1-4 HCK HHEX HHIPL2 HK3 HLA-DQB2 HMGCS1 HORMAD2 HSPB9 HUS1B IGIP IL17B IL33 IQCF3 IRX3 KCNH3 KCNJ4 KCNK4 KCTD11 KISS1 KISS1R
KLHDC8A LCMT1 LPAR5 LYVE1 MAB21L1 MAMDC4 MAP4K5 MASP2 MB MBOAT4 MLC1 MLKL MMP25 NACA2 NPIPB15 NR4A3 NUDT17 NXPH3 OAZ3 ODAD1 OR13G1 OTOP1 P2RX1 PADI4 PCDHA3
PCDHB9 PCDHGB2 PCDHGB4 PCSK1 PDCD1LG2 PDE6A PFN4 PHOX2A PLEKHD1 PLGLB2 PLSCR2 PNPLA5 POLR1E POLR3G PROP1 PRSS27 PRSS35 PRSS38 PSD PTK7 PTN PTPN14 PTPRH R3HDML RAB28
RAC2 RAI2 RAMAC RCSD1 REP15 RGL4 RICTOR RIPPLY2 RSAD1 RUNX3 SAMD13 SCAMP3 SCRT1 SELENOF SEPTIN11 SERPINA6 SERTM1 SFTA2 SFXN5 SHC4 SIGMAR1 SLA SLC13A5 SLC17A9 SLC1A2
SLC26A11 SLC6A1 SLC7A10 SLFN12L SNAPIN SNX15 SPEF1 SPMIP10 SPRN SPTBN5 SSC5D SSUH2 ST18 STAT5A STOML1 STOX1 STRC SYNPO2L TBXT TECTA TEX46 TGIF2 THEM5 THTPA TICAM1
TLE7 TMEM208 TMEM212 TMEM272 TMEM61 TMEM67 TOR3A TP63 TTBK1 TTC16 TUBGCP3 TXLNB UBE2J1 UBXN10 UGT2B17 UGT2B7 USP26 USP43 VAX2 VEPH1 VWC2L WHR1 YJEFN3 ZBED8L ZFP57
ZNF221 ZNF541 ZNF732 ZNF878 ZNF99 ZNHIT6
